Set: Neratinib (maleate)_HOP62
Species: Homo sapiens
Database: Harmonizome dataset Tahoe Therapeutics Tahoe 100M Perturbation Atlas
Description: Neratinib (maleate) perturbation in HOP62 cell line (Tahoe Therapeutics)
Set type: drug perturbation
Association: gene-drug perturbation associations by differential expression of gene following drug perturbation
Measurement: gene expression by RNA-seq

Increased expression (100):
SERPINE1, PLEC, AKAP12, MT2A, SEPTIN9, MYH9, PCBP2, MSN, UACA, MPRIP, COL5A1, MAP4K4, AHNAK, MAP1B, NALF1, HSP90AB1, HSP90AA1, TPM3, TIMP1, MCL1, EEF2, VEGFA, LOXL2, NFE2L1, ITGA3,
COL6A3, WWOX, ANKRD11, RPS18, ENO1, RPL3, ATP2B4, AXL, KTN1, FLNB, RPS12, FLNA, PRELID2, NAV1, COL6A1, CAPRIN2, ZBTB38, ASAP2, ACTN1, IMMP2L, PDLIM5, EIF5, HMGA1, ENO2, RAD51B,
EZR, MLPH, SH3KBP1, CDC42BPA, KCNMA1, NCOR2, DST, EFNA5, RPS6, PODXL, CTNNA1, TNS1, APP, PPP1R15A, PKM, EIF1, MTHFD2, RHBDF2, LPP, NPM1, PHLDA1, HNRNPA1, APLP2, CAPN2, EGFR,
FHIT, RPS3, HSPA8, ITPR3, ATF4, ZMIZ1, SFPQ, GFPT2, FER, HIPK2, DOCK5, DYNC1H1, RPS17, CLIC4, DNAJC5, DSPP, MYADM, EPAS1, SMAD3, PFKP, RCOR1, RIMS2, EEF1G, LAMB3, NDRG1

Decreased expression (100):
GAPDH, FN1, VIM, IGF2, HSPA5, HSP90B1, STC1, CXCL8, PTMA, ELL2, SIPA1L3, HMGA2, TENM2, LOX, ERRFI1, EXT1, TM4SF1, P4HA1, ACTG1, FAM13A, IER3, PDE10A, COL1A1, RRBP1, NGLY1,
INHBA, GLIS3, TOP2A, WSB1, COL6A2, FNDC3B, ASPH, TNNC1, BTG1, WDR45B, MORF4L2, NAMPT, NF1, OGA, IL1RAPL1, KDM3A, RAB1A, TPT1, ZNF292, HDLBP, P4HA2, CALU, SEC24A, RLF, LCORL,
PGK1, SPAG9, SEC24D, RNMT, SPARC, TGFBI, CAVIN1, DCBLD2, ARPC2, PDIA3, GOLGA4, SEC31A, ZMYND8, TMEM263, SLC5A3, CDCP1, NUCKS1, BASP1, HELZ, ARF1, TRIO, COL4A2, GBE1, USP3, MIS18BP1,
LMAN1, ADARB1, ANLN, GNAS, ETV6, SBF2, PJA2, MAP3K2, NPEPPS, ARL6IP1, ANTXR2, RBPJ, THBS1, TMEM165, ANKRD28, AFF4, SMC4, CALM1, VDAC1, SCLT1, APBB2, PRR11, PAG1, APOLD1, FSTL1
